Organism: Homo sapiens
Source: Enrichr library LINCS L1000 CRISPR KO Consensus Sigs
Set type: genes differentially expressed after knockdown, knockout, mutation or overexpression of the named gene
Resource: https://maayanlab.cloud/sigcom-lincs/#/Download

Up-regulated or higher (246):
ABHD4, ABI2, ACAA2, ACOT13, ADI1, ADM, ADORA2B, AFP, AKR1C2, ALDH2, ALDH3A2, AOC1, AQP3, ARG2, ARHGDIB, ASH2L, ASL, ASNS, ASS1, ATF3, ATP10B, ATP6V1D, BAMBI, BBOX1, BCAT1,
BEST2, BHMT, BIK, BPGM, BTG3, C1QBP, CA12, CA2, CA4, CAAP1, CALML3, CCN1, CCN2, CCNB1IP1, CCNE2, CD177, CD52, CD55, CD74, CD9, CDC45, CDK5, CDX1, CEACAM5, CEACAM6,
CEACAM7, CEMIP, CEP70, CHI3L1, CHMP6, CHP1, CHPT1, CHST2, CIAO3, CIT, CKB, CLCA1, CLCA4, CNN3, COCH, COG2, CRABP1, CRNN, CTSV, CXCL14, CYCS, CYP1A1, DAD1, DCK, DCT,
DDX10, DEFA6, DEFB4A, DHDDS, DMAC2L, DSTN, DUOX2, EDN1, EMP1, EPHB2, ERAL1, ERAP2, ERLIN2, EYA2, EZR, FABP1, FAM171A1, FEZ1, FGFBP1, FGFR3, FN1, FOLR1, FOXG1, FXYD2, GCAT,
GGH, GJA1, GOLT1B, GOT1, GPA33, GRB7, HEY1, HOXB2, HPRT1, HSD11B2, ID3, IFITM1, IFITM3, IFT57, IKBKE, IL17RB, ISYNA1, ITGAE, IVNS1ABP, JCHAIN, KLK10, KLK11, KRT15, KRT16, KRT5,
KRT6B, LCN2, LEF1, LGALS3, LMO3, LPAR6, LRP4, LRRN3, LSM1, LYPLA1, LYRM4, MAL, MALL, MAT2B, MDK, MRPL15, MRPL40, MRPS33, MS4A12, MSMO1, MT1E, MTX2, MUC2, MZB1, NCK1,
NDFIP1, NDRG1, NDUFA6, NDUFAF4, NEBL, NEDD9, NOX1, NQO1, NUTF2, NXPE4, OSTF1, P3H2, PCK1, PCK2, PDE4A, PEG10, PER1, PGGHG, PI3, PIGR, PKP1, PLEKHM1, PLK1, PLPBP, POLE2,
POU2AF1, PRKCA, PSMD13, PTPN7, PTPRN2, PVALB, PXMP4, RAB11FIP1, RBM3, RBP4, RCBTB2, REEP5, REG1B, RELB, RETREG1, RGCC, RHOB, RPA3, S100A10, S100A12, S100A2, SATB2, SCGB1A1, SEC14L1, SELENBP1,
SERPINA1, SERPINB1, SIRT3, SLC25A46, SLC26A3, SLC47A1, SLC6A3, SMAGP, SMYD2, SNCAIP, SPAG5, SPINK4, SPINK5, SPRR1A, SPRR1B, SPRR2B, SPRR3, STAP1, STAP2, STC2, STK24, STYXL1, SULT1B1, SUPV3L1, TCTN2,
TFDP2, TNFSF10, TOX, TP53I3, TPSAB1, TPSB2, TRIB2, TRIM29, TRPV2, TUBB2A, TUBB2B, TUBB3, UCHL1, UFD1, VIPR1, VSNL1, WEE1, ZDHHC4, ZG16, ZNF185, ZNF395

Down-regulated or lower (250):
KCND3, GCH1, IL15, ACTA1, UGDH, TNFAIP3, MXRA5, MBP, GRIA2, PLOD2, SLC24A3, NKX2-2, MYOT, CYP39A1, PPP1R1A, ECM2, ZCCHC14, G0S2, C7, SFRP1, B4GALT5, CHGB, WASF1, DNAJC12, HOXC6,
CRISPLD2, VCAN, CPVL, ZEB2, RHOBTB1, DCN, NCAM1, GATA6, MNDA, INTS6, OXTR, SRPX, ESR1, SPART, TGFBR3, FAP, CXCL9, PLN, CHSY1, DES, IGF1, RBPJ, FABP4, CDCP1, FYCO1,
TMEM45A, CA3, B4GALT4, SRC, COL10A1, SYNE1, ACKR1, ALDH1A1, DMXL2, RASSF2, CSDE1, TENT5A, DPYSL3, CXCL11, ANXA10, SETBP1, SYNM, DPT, ELK3, KRT19, LY6E, GPRASP1, NNMT, SPARCL1, THBS2,
EDNRA, PLSCR4, GOLGA8A, SCGB2A2, SORL1, COL4A6, TNS3, TCF12, SEMA3C, CACNA1D, PLAAT1, PFN2, PDZK1, PLXNC1, ZNF267, BHLHE41, CHTOP, MYH1, COL4A5, SCYL3, KRT7, C1QB, OLFM1, TESC, ASPN,
ENPP1, HS3ST1, BMI1, CALD1, TNFAIP6, CXCL5, OGN, PTGIS, S100P, DNM3, MFAP5, SMPX, TMPRSS3, MYRF, ME1, DST, IFI44L, AOX1, PROM1, CCL19, ADO, GALNT7, SACS, LIMCH1, ZFPM2,
HOMER1, TSPYL5, RARRES1, TBC1D9, PBX1, P4HA1, TMEM47, TXNIP, LAMA2, DCLK1, WT1, AMIGO2, IL33, PLEK, ADGRG6, SORBS1, P2RY14, ADGRG2, KLHL23, TPM2, SFRP4, SLC43A3, MS4A4A, RUNX3, PDE4DIP,
SSPN, CXCL12, CLEC2B, F13A1, CTSK, SCUBE2, CAND2, IRS1, NFKBIE, CLGN, PDLIM5, KLF10, TFF1, GAS1, SLC38A4, DAPK1, FBXO21, MYBPC2, CFH, KCNE4, CCL8, ENO3, IRS2, EREG, PIP,
PDLIM3, EPYC, EEF1A2, ANO1, COL3A1, XPO7, COL15A1, CDK17, SAMD4A, PLCL2, TFEC, MYH2, INSR, PCSK5, ABCB1, CILP, SLC22A3, MFAP3L, HGF, RECK, CYBA, PMP22, MAP7, PDGFRA, AZGP1,
CD163, ZCCHC24, TOX3, HERC5, SLC39A6, ADAMTS5, COL11A1, KRT23, APOD, PLA1A, BCHE, PDE10A, PDZRN3, TNNI2, ALCAM, HHEX, NUSAP1, QPCT, MS4A6A, STK10, GRB14, DNAJB4, DIPK1A, FAM169A, SOX11,
REEP1, SMARCA2, MORC4, KLHL41, RAMP1, OSMR, OSR2, DKK2, SCG5, COL14A1, SCGB1D2, PDGFRL, MATN2, CHRDL1, FBLN5, CXCL10, TCN1, SLC30A1, CFD, LUM, DSE, TBC1D4, NFASC, MMP7, PEG3

Set: PATL2
